Palmatine (chloride)_C32
Homo sapiens, Harmonizome dataset Tahoe Therapeutics Tahoe 100M Perturbation Atlas

Palmatine (chloride) perturbation in C32 cell line (Tahoe Therapeutics)

Set type: drug perturbation
Association: gene-drug perturbation associations by differential expression of gene following drug perturbation
Measurement: gene expression by RNA-seq

Increased expression (100):
- PFKFB4 (6-phosphofructo-2-kinase/fructose-2,6-biphosphatase 4)
- GPC6 (glypican 6)
- TIMP3 (TIMP metallopeptidase inhibitor 3)
- PHC2 (polyhomeotic homolog 2)
- IMMP2L (inner mitochondrial membrane peptidase subunit 2)
- HIVEP3 (HIVEP zinc finger 3)
- FMN1 (formin 1)
- APLP2 (amyloid beta precursor like protein 2)
- FN1 (fibronectin 1)
- NPAS2 (neuronal PAS domain protein 2)
- ATXN1 (ataxin 1)
- HSP90AB1 (heat shock protein 90 alpha family class B member 1)
- HSP90AA1 (heat shock protein 90 alpha family class A member 1)
- EXOC4 (exocyst complex component 4)
- PITPNC1 (phosphatidylinositol transfer protein cytoplasmic 1)
- TLE4 (TLE family member 4, transcriptional corepressor)
- ITPR2 (inositol 1,4,5-trisphosphate receptor type 2)
- IFI16 (interferon gamma inducible protein 16)
- ACTN1 (actinin alpha 1)
- MDGA2 (MAM domain containing glycosylphosphatidylinositol anchor 2)
- ITPR1 (inositol 1,4,5-trisphosphate receptor type 1)
- DST (dystonin)
- LRMDA (leucine rich melanocyte differentiation associated)
- CEMIP2 (cell migration inducing hyaluronidase 2)
- WWTR1 (WW domain containing transcription regulator 1)
- PLAT (plasminogen activator, tissue type)
- ZYX (zyxin)
- IGF2BP3 (insulin like growth factor 2 mRNA binding protein 3)
- MCL1 (MCL1 apoptosis regulator, BCL2 family member)
- SAMD4A (sterile alpha motif domain containing 4A)
- DCBLD2 (discoidin, CUB and LCCL domain containing 2)
- PLOD2 (procollagen-lysine,2-oxoglutarate 5-dioxygenase 2)
- FOS (Fos proto-oncogene, AP-1 transcription factor subunit)
- FRMD4A (FERM domain containing 4A)
- POLR2A (RNA polymerase II subunit A)
- SOX13 (SRY-box transcription factor 13)
- RAD51B (RAD51 paralog B)
- PDLIM5 (PDZ and LIM domain 5)
- ZSWIM6 (zinc finger SWIM-type containing 6)
- CPED1 (cadherin like and PC-esterase domain containing 1)
- TPM4 (tropomyosin 4)
- INTS6 (integrator complex subunit 6)
- STAT1 (signal transducer and activator of transcription 1)
- RCAN1 (regulator of calcineurin 1)
- HNRNPA2B1 (heterogeneous nuclear ribonucleoprotein A2/B1)
- BZW2 (basic leucine zipper and W2 domains 2)
- PPFIA4 (PPFI scaffold protein A4)
- VIM (vimentin)
- CLIC4 (CLIC family member 4)
- MYO1E (myosin IE)
- ABTB2 (ankyrin repeat and BTB domain containing 2)
- BRD2 (bromodomain containing 2)
- SQSTM1 (sequestosome 1)
- LEF1 (lymphoid enhancer binding factor 1)
- MYH9 (myosin heavy chain 9)
- ANK2 (ankyrin 2)
- ST3GAL1 (ST3 beta-galactoside alpha-2,3-sialyltransferase 1)
- SFTPA2 (surfactant protein A2)
- SPTBN1 (spectrin beta, non-erythrocytic 1)
- IVNS1ABP (influenza virus NS1A binding protein)
- SMYD3 (SET and MYND domain containing 3)
- IGFBP3 (insulin like growth factor binding protein 3)
- EFCAB13 (EF-hand calcium binding domain 13)
- SLC9A1 (solute carrier family 9 member A1)
- MCTP1 (multiple C2 and transmembrane domain containing 1)
- IFI6 (interferon alpha inducible protein 6)
- SHISA5 (shisa family member 5)
- VCL (vinculin)
- SPARC (secreted protein acidic and cysteine rich)
- POTEF (POTE ankyrin domain family member F)
- UTRN (utrophin)
- MACF1 (microtubule actin crosslinking factor 1)
- SETBP1 (SET binding protein 1)
- ADM (adrenomedullin)
- LDHA (lactate dehydrogenase A)
- IFRD1 (interferon related developmental regulator 1)
- AKAP9 (A-kinase anchoring protein 9)
- PAX3 (paired box 3)
- CHST11 (carbohydrate sulfotransferase 11)
- WNK1 (WNK lysine deficient protein kinase 1)
- SLC2A3 (solute carrier family 2 member 3)
- SYNM (synemin)
- MITF (melanocyte inducing transcription factor)
- KHDRBS3 (KH RNA binding domain containing, signal transduction associated 3)
- EXOC6B (exocyst complex component 6B)
- GAS7 (growth arrest specific 7)
- YWHAG (tyrosine 3-monooxygenase/tryptophan 5-monooxygenase activation protein gamma)
- CYTH3 (cytohesin 3)
- PPFIBP1 (PPFIB scaffold protein 1)
- TSC22D1 (TSC22 domain family member 1)
- EIF2AK2 (eukaryotic translation initiation factor 2 alpha kinase 2)
- TPR (translocated promoter region, nuclear basket protein)
- PTGS2 (prostaglandin-endoperoxide synthase 2)
- MACROD2 (mono-ADP ribosylhydrolase 2)
- ABL2 (ABL proto-oncogene 2, non-receptor tyrosine kinase)
- PI15 (peptidase inhibitor 15)
- BCAS3 (BCAS3 microtubule associated cell migration factor)
- FERMT2 (FERM domain containing kindlin 2)
- CEMIP (cell migration inducing hyaluronidase 1)
- BPTF (bromodomain PHD finger transcription factor)

Decreased expression (100):
ERO1A HSPA5 SCD GAPDH VGF NAMPT HIF1A TMSB10 CENPF KMT2E AKAP12 TNFRSF19 ZNF292 IGFBP5 HSP90B1 PTTG1IP NPC1 CDC73 GOLGA4 KMT2C NDRG1 CHSY1 SLC25A36 WDR45B PAN3
TMEM123 UBR5 PDIA3 RUNX1 PRKRIP1 PGK1 PDIA4 MAGI2 NUCKS1 CPEB2 NAV2 MDM2 INPP4B P4HB NBAS SRPK2 ARPC2 MKLN1 PHF21A COL19A1 MTPN TAGLN2 ESYT2 SCFD2 POM121
PTPN12 TPD52 ARL6IP1 CNOT2 CDK14 FOXJ3 WSB1 FYN RHEB GTF2I RBPJ EGLN1 MT1X HELZ GNAS TANC2 RBM33 COG5 ZC3H11A AHNAK EHBP1 PAFAH1B1 MAP3K2 MKI67 CTSD
RNF145 TAS2R14 NPEPPS CALD1 NAV3 TAX1BP1 OSMR UBE2D3 AHR IER3 BHLHE40 PIK3C2A TNPO3 ARHGAP5 CALU SSH1 INSIG1 BIRC2 INSIG2 DDX17 SAMTOR MEF2A HMCN1 SBF2 CTDSPL2
